Organism: Homo sapiens
Source: Enrichr library LINCS L1000 Chem Pert
Set type: genes differentially expressed after treatment with a drug or compound
Resource: https://clue.io/

Up-regulated or higher (38):
CNR1 ALDOA SLC25A16 KIRREL1 DCAF6 CSNK1A1 DSP ELK4 ZNHIT2 IL17RC BRF2 DIMT1 CLEC1B CCDC40 HLTF CAPZA2 ATF4 RPIA ZNF783 BAHCC1 ADIPOR2 EHD3 BNIP3 ASXL2 COPS8
CREM PYCR1 FAM184A PRKAR1A DNASE1L1 NTRK2 ATRX MAMLD1 C11orf71 DDX23 ALDH9A1 HLF ATP6V1C1

Down-regulated or lower (40):
- ITFG2 (integrin alpha FG-GAP repeat containing 2)
- HUWE1 (HECT, UBA and WWE domain containing E3 ubiquitin protein ligase 1)
- ATP5F1D (ATP synthase F1 subunit delta)
- INTS9 (integrator complex subunit 9)
- AFF1 (ALF transcription elongation factor 1)
- PSMB1 (proteasome 20S subunit beta 1)
- POLR2I (RNA polymerase II subunit I)
- ASGR2 (asialoglycoprotein receptor 2)
- MAN2B1 (mannosidase alpha class 2B member 1)
- KLHL26 (kelch like family member 26)
- SLC27A3 (solute carrier family 27 member 3)
- BTF3P11 (basic transcription factor 3 pseudogene 11)
- CCDC30 (coiled-coil domain containing 30)
- DDX4 (DEAD-box helicase 4)
- CPD (carboxypeptidase D)
- UBE3C (ubiquitin protein ligase E3C)
- HUNK (hormonally up-regulated Neu-associated kinase)
- NCK1 (NCK adaptor protein 1)
- PNLIPRP2 (pancreatic lipase related protein 2 (gene/pseudogene))
- HUS1 (HUS1 checkpoint clamp component)
- ADSL (adenylosuccinate lyase)
- KRT31 (keratin 31)
- GCLC (glutamate-cysteine ligase catalytic subunit)
- LAMA2 (laminin subunit alpha 2)
- ST3GAL6 (ST3 beta-galactoside alpha-2,3-sialyltransferase 6)
- CYP4A11 (cytochrome P450 family 4 subfamily A member 11)
- NCR1 (natural cytotoxicity triggering receptor 1)
- DCAF11 (DDB1 and CUL4 associated factor 11)
- GINS3 (GINS complex subunit 3)
- IPO7 (importin 7)
- PTPRC (protein tyrosine phosphatase receptor type C)
- PPIA (peptidylprolyl isomerase A)
- PGAM1 (phosphoglycerate mutase 1)
- CEP76 (centrosomal protein 76)
- NPR1 (natriuretic peptide receptor 1)
- RARB (retinoic acid receptor beta)
- PCLAF (PCNA clamp associated factor)
- NR2F6 (nuclear receptor subfamily 2 group F member 6)
- RPAIN (RPA interacting protein)
- PPFIBP2 (PPFIB scaffold protein 2)

Gene list: CPC002 HCC515 24H-r(-)-2,11-dihydroxy-10-methoxyaporphine-10.0
